Organism: Homo sapiens
Source: Harmonizome dataset Carcinogenome Chemical Perturbation Carcinogenicity Signatures
Set type: small molecule perturbation
Association: gene-small molecule perturbation associations by differential expression of gene following small molecule perturbation
Measurement: gene expression by L1000 assay

Increased expression (1000):
CDPF1 HERC6 LCN2 ABHD4 SLC27A3 LOXL1 PLS1 DYRK3 OXCT1 INPP1 CCNA1 CCDC92 BACE2 TERT EDN1 P4HTM DDB2 ANO1 LSR BLCAP NR1H2 MICALL1 TXNRD1 RELB ABCB6
POLD4 IL4R SQOR BAD CTSL STX1A TUBB6 HLA-DMA ULK1 ADGRE5 CBR3 TKTL1 GNAI1 DNMT3A ANKRD10 KEAP1 RPP38 INSIG1 DDX10 ZDHHC11B RRS1 TGFB3 TAC4 KLHL21 ALAS1
SCN3A NOPCHAP1 CEMIP2 SH3YL1 STAMBP SYNRG RFNG GSTZ1 RBM41 EML3 CCL2 PTPN6 INPP4B LOC122526780 DYNC1I1 SAMD9 MUC1 USP6 TRIM38 FOSL1 TEP1 DUSP14 APPL2 ADRB2 DNM1L
COL4A1 SOX17 TRAPPC14 DUSP4 ABCC5 ST3GAL5 DCLK1 ADAMTSL4 HOXA1 HTR1E DCAF4 ATG4A RIPK1 ZKSCAN2 RSPH10B2 SMAD3 TBC1D3G RHEX PRAF2 RIMBP2 LPAR2 KIFBP MYOF WNT3 PLK3
DLX5 PORCN PLPPR4 SLC35F6 PAX8 RNF25 RPL39L SCAND1 BTK MBTD1 SCN3B IL1B STIMATE GHR HSPBAP1 TERF2IP NPIPA6 TIMP2 TRPM6 MAMLD1 CA3 C2CD2L NLRP1 SYNE2 PGAM2
LRP10 LRRC41 IKZF1 FEZ2 DNM1 FAABTP PRKX CDK5R1 CSK TLR3 MYH1 GADD45A ADAT1 PLP2 CNPY3 MYT1L THUMPD2 DGKI PANK4 ADPRM PRICKLE3 ZNF557 LRRN3 TRIM66 DFFA
SYNJ1 CDKN2A E2F2 GFPT2 ASIC3 IQSEC2 SLC46A3 SLC25A13 FKRP IGF1 DGKB SPATA7 RALGDS MLLT11 DUSP28 LPIN1 OAS2 COL4A2 PLEC NFATC1 PRKAG2 PSMB8 RASAL1 MAD1L1 DCX
PIK3R3 ELF4 COQ8B GPATCH3 GOLGA6B TDRD3 ZBTB48 NFKB2 NFKBIE PPM1D SYCP1 CD37 XPC BDKRB2 CRISP2 TNFAIP8L2-SCNM1 RAC2 CASS4 KIT DRD1 PRRG2 EMSY MYLK UBIAD1 TMEM156
NR3C1 ERBB4 IFT22 PPP4R3A FRS3 SUPT7L CYCS ADAM21 NSG2 INO80B FGD6 MEPCE CEP41 HSPA1L SCAI URGCP FKBP6 SLFN12 ANKRD2 MAP6D1 SPTLC2 YPEL5 RABIF IFI27 KDM5A
SLC2A11 PAFAH2 CABP5 CASQ1 PRND DGKA APPBP2 ZNF227 ZBTB44 TCP11 CABYR TRAPPC12 IL11 EVL POPDC2 ZNF225 SORBS3 UST DDX43 IL13 MED9 RTP4 CGRRF1 MMP26 TTC21B
HOXA10 PTCD2 MITF BACH2 TSC22D3 EPHA5 ABHD18 GABRB3 ISG15 F8A2 SLC35F5 CENPE CAMTA2 DIP2A SPATA17 POPDC3 KCND1 SPARCL1 SLC28A3 DUSP21 ANKRD7 NOTCH1 HSD17B3 TP53BP2 DNASE1L1
PMAIP1 KDM7A DOCK10 ATG16L1 RNF122 MCCC1 RPS6KA5 SMIM41 TIGAR VAMP7 SLC20A2 IFNA6 CASR CXCL2 IDH3G PTGES PIH1D1 RDH14 REL BBS7 WDR47 REV3L PARP12 SNAP25 SLC22A4
ZBTB43 ZNF180 DFFB RBM38 NSUN3 MAGEC1 OR1A1 ZNF224 HTR2B CEP104 TSGA10 PAXBP1 HTATIP2 ZNF394 MPPE1 DPF1 EPHA3 PHAF1 KCNV2 TBPL1 BAZ1A RNF34 GEMIN6 APBB1 CFAP46
CDH6 SIGLEC15 SH2B2 ZKSCAN4 CCDC30 FASTKD5 MECOM GMIP CHRNA6 DENND3 SCIN APOBEC3C CACNA2D3 ADAMTS9 CPLANE1 ZNF451 PYGM XDH POM121L2 ZNF506 BUB1B-PAK6 ACTN2 SOCS4 VEZT ZNF701
OCM2 PRKCQ FOXE3 PDE1A ANKRD37 UCP3 MAP3K14 IL19 SH3BP5 NMNAT2 MYH15 MATCAP2 BMP8B CFAP44 PARP6 TBX6 HSPB8 APOBEC2 PRKD2 AGBL2 SNW1 RPGR RIGI NAA16 ZAP70
CCP110 FLCN FBXL8 TSPY2 HPCAL4 PILRB TRMT2B CALCR ALDH3A1 DLL3 NCALD ZNF268 NOTCH2NLB GPR18 DDX4 UBE2Q1 IL1A RRH APLP1 KCNE4 NOP2 AQP6 SZT2 ZNF440 KCNK7
LY6E KHDRBS2 RGS5 QPCTL SRC PHLDA3 PRKRIP1 SNAI2 RPS6KA1 SLC9A1 RETREG1 FOXJ1 HS1BP3 KCNK1 SHC1 CSNK1G1 VPS28 CCDC57 SOX30 RASL12 WASHC3 IL26 WDR62 CLXN ZNF343
MAGEB1 MAN2B2 ENPEP MEIS1 ZBED5 FOXN1 CYTH1 MIDEAS CMA1 TCEAL1 LINS1 VTCN1 TMEM212 CASK ZPBP CYP4F11 KCNA10 TMEM39B SLC22A1 DAZL POLM TRIAP1 ALPK1 SNAI1 TRIM62
ATP1B4 GATA3 SPINT2 ATRIP OGDH DIRAS2 PDE8A CARD8 GNG11 PLAAT2 PLPP1 SHCBP1L MYO1B ARAP3 VPS53 GPR65 CCDC177 TTLL10 CHMP6 ACSBG2 KLHL20 ERCC6 SP140 ZNF354A KRTAP2-3
NRDE2 EXOC6B PINK1 FAM193A PPP4R3B DYNC1LI1 SLC14A2 PCSK2 AOC1 CLDN14 NPY2R CCL1 HSD17B1 PTHLH LRIG2 HAVCR1 PHC3 RUNDC3A FMNL3 WNT4 FLG IRAK4 CIC KDM6B PCDHGA8
CHODL MSX2 FGF16 MRPS2 TCEANC2 NOX3 UCP2 DEPTOR ZNF672 GSTA3 SLC4A8 LARP6 MTM1 COL4A6 CHD9NB THBD SNAP91 CFAP73 ASB8 PBLD NABP1 LMBR1L NRG1 SNRK FRMD4B
DBF4B PCDHA9 CCIN TRPA1 KRT83 PTH2R TSPAN1 ACE2 CHD6 IL12A PLEKHG5 DENND4B CSGALNACT1 NT5C2 MOK EFHC2 BSCL2 MT1M UNC13D TRDN ZNF335 ZNF423 BAG3 PARP1 HID1
SLC17A3 CSRP3 IBSP TNFSF8 SYN1 CATSPER2 NPIPB4 ZFAND5 GRK1 NPHP1 PLXDC1 PKM SLC22A13 PLSCR1 TRPV4 SHB GTF2H2C EGF KHDC1L KLHL27 SIRT4 IFIT1 OVOL3 THSD4 KHDC4
THAP3 SLC25A31 SLC50A1 OR7A17 TCHH EPHB2 ZBTB6 SNX27 C1QL1 ZNF222 NPIPB6 SCN4A ASXL2 ZNF510 ENTPD3 SCGB2A1 OLFML2B IL9 CRYBB1 BDNF ACAN NHLH2 EP300 PROCR DNASE2B
TRPC1 ALOXE3 UCN SLC1A6 ZC2HC1C CCT8L2 FAM246A PCDHB11 CAPN3 CSRNP3 AKAP10 TBR1 PLEKHM2 PELI2 CCDC144A GHSR ZNF623 MAGEB2 GABRA5 KCNAB3 FST POM121 MAPKBP1 PAGE4 NPHP4
HS3ST3B1 GTF2H3 SLCO3A1 ST18 SPSB1 ZNF592 KIDINS220 PTGS2 ETS1 SLC66A3 TBC1D17 SYNPO2 SLC3A1 YJU2B CETN1 UNC45A DOP1B LHCGR MAPK8 ICOS FEV SLC4A5 FOXE1 CCR8 DYRK1B
DNAJC6 NXF3 SYT13 PLEKHA6 ZNF362 OR1G1 NOL6 CACNB4 ATP10D F2RL1 TAS2R4 NME8 ATXN7L1 ZNF132 FGF23 WDR91 PIK3C2G BTBD7 GRK4 IER3 ZKSCAN3 NPBWR2 R3HDM1 AEN CEP97
KRI1 NUDT11 NKX6-1 RIPPLY2-CYB5R4 ATAD2B ZCWPW1 IHH MAP4K3 CTAG2 NT5E RPGRIP1 SYTL2 TRPM2 PRKCE MDM2 SLC4A1AP TSC1 RAB36 UCHL1 DNAI4 GNL1 AP5Z1 DZIP3 HCFC1R1 ADGRG1
ZNF74 ZNF778 DUSP13A PRSS16 APLNR MMP24 FYN PKNOX1 PHF20L1 WFDC2 CCDC28A HPSE CASP8 IGHMBP2 RWDD2B ACTL6B ATP2A1 SLC6A2 PCDHB1 CCDC198 TUBGCP5 EPM2AIP1 ACTN3 USP53 SH2D3A
GOLGA1 KRT75 PER3 CYSLTR1 PGAP1 HSD3B2 TAS2R13 SMURF1 KIAA0513 NALF1 TREH GRAP2 ULBP2 EMC10 ATXN3L CNTRL LCOR C6orf89 PHF14 PLEKHA2 CNKSR2 CDKL2 PARD6B SYNE1 PAPPA
BNC1 FRMPD4 NPFF LSG1 CNOT4 EFNA2 TUBA8 ALG13 DHX30 ZBTB11 PREX2 INPPL1 ASTE1 HES2 STC1 LOC100996750 GALNT3 SURF1 WNT7A KLHL22 HAUS2 ACYP2 CACNG1 CACNA1S GALR1
PGRMC1 ATG2B ZFPM1 GABRR1 CWC25 MGAM2 FAAP24 ABCD1 GPC1 KCNJ6 ULK2 GIT2 MYOG IL2RA SETD4 CACNB1 STYK1 PRR11 MMAB SPACA1 CRYBA1 RFX3 ATP6V1D UBQLN3 SMR3B
AAK1 KRTAP1-3 ABCA12 MED15 NRP1 ARMCX1 TIAM1 CDK11A CRISPLD2 RNF125 CYB5R1 GPR52 ADCYAP1R1 SNX13 GP5 CAPN2 ZC3H3 PLCD1 MAST4 UNC5C HSPA6 ADGRB3 IGFBP3 CTAGE1 LTB4R
ZNF532 USP34 RPP25 MYNN NT5DC3 GNRH1 TRANK1 ARHGAP24 FAM163A TAF2 ETV6 CHRM2 ARHGAP4 FGFR2 C2CD2 ZNF45 CAVIN3 THSD7A ZNF208 WDR73 P2RY2 PRDM13 BTG2 GPR87 TNFRSF25
ATP6V1F DNAJB5 EIF5A2 EDA USP19 EHBP1L1 GAL3ST1 TMEM143 FAT4 KCNS3 HCFC2 OAS3 GP6 MACO1 ABHD17B FPGT-TNNI3K ELAC2 KMT5B ZNF514 H4C7 GON4L AANAT ZP2 UPK2 PRKACG
TRAF3IP2 OASL LAMC2 RAB3B GTF3C4 SPPL2A ADAMTS20 CA6 TAF7L PPEF2 CCNL2 BICC1 CCDC121 AP4M1 ZNF235 BCO1 CLEC5A DNAH17 LPAR1 KLHL9 RSAD2 BPI CLBA1 RINT1 UBQLN2
MYL6B HMOX2 ITSN2 MLNR HOXA3 RNF32 BPGM CRX LYRM2 RESF1 MC1R ZNF157 NMBR TTLL7 FMNL1 DMRT1 SLC18A2 PLSCR2 WDR25 GFI1 ACBD4 OR1D4 NEB FHIP2B LOC128966570
KCNJ15 RBKS CSP2 OR5I1 ADGB FOXH1 BOLA1 ANKMY1 TUT4 R3HDM4 TBX19 RCBTB2 DDX52 SERTAD3 LRFN3 RLN2 MS4A2 CD28 CEP162 TRHR GMPR IFNA5 SCRN3 PI4KB ZNF195
SLC22A5 CDK9 RXYLT1 AOC2 GRM3 REC8 PLCL1 ZNF140 TAS2R8 SLC6A5 LDHAL6B SDF4 LGSN NR5A2 CD40LG CAND2 KCNAB1 TAOK1 PIAS3 CIITA ATP8B3 CASQ2 POLR3C BBLN ATXN2
FGF7 DYSF NPHS1 CMKLR2 ZNF574 SCN2A BCL2L10 TYW1 TNFSF11 FAT2 CST8 HERC2 EZH1 DMTN THSD1 HHLA2 PRRG1 HGD ABL2 TASL SLC25A46 LRRC17 CRLF2 BLZF1 ARIH2

Decreased expression (844):
LSM6 PCCB HAT1 LBR HMGA2 B4GAT1 ZDHHC6 CDC20 C5 ENOPH1 SLC35F2 PECR TIMM9 CCNA2 PIK3R4 HERPUD1 PCBD1 MYC NIPSNAP1 G3BP1 TRIB3 ZW10 UGDH MNAT1 HSPE1
TM9SF2 DSG2 COG4 CETN3 FGFR4 PGAM4 CDK1 NCAPD2 DNTTIP2 DECR1 HSD17B11 AKR7A2 RPIA NUP85 HS2ST1 PKIG USP6NL CRELD2 BLMH FDFT1 MAP3K4 NUCKS1 ACOT9 IGF2BP2 NCK1
LAP3 SLC5A6 POLE2 MRPS16 CDKN1B BIRC5 ISOC1 SOAT2 EPB41L2 PYCR1 AURKB FGG PPP2R5E MRPS7 EXOSC8 ITGAE SPDEF AK4 NLRP2B HMGCR ERO1A SMC3 ARID5B FAIM TNFRSF21
PLK1 TM9SF3 TTLL12 HMGCS1 ALDOC DENND2D FGL1 DNAJC15 SEC61G SYNGAP1 STUB1 KDELR2 TK1 CRYZ MAGOHB PLEKHJ1 ERBB2 CHEK1 LYPLA1 CHEK2 PHKB FGA HDAC2 SAA4 AMBP
ELAVL1 MACROD1 GTPBP8 TCTN1 APOC3 NUDT21 MELK CHMP4B RARRES2 ECH1 HADH TRAPPC4 AGPS GOLT1B PGM1 MTHFD1 THAP11 GNL3 MANF APOH NR2F1 PSRC1 TRIP13 STMN1 ICE1
GLOD4 APOA1 TRAP1 MRPL12 RFC2 ROBO1 AHSG PSMG1 CPB2 XRCC6 IFRD2 AGL PTPN1 LPGAT1 BNIP3 TXNDC5 PDLIM1 CCT6A ITIH2 AGAP1 WASHC5 PSMA3 UXT CBFB ERLIN1
HEATR1 ABCE1 TES GINS2 APOA2 SULT2A1 CDC45 RECQL DNAJC3 P4HA1 SUB1 NSMCE4A PEG10 PRRC1 MYBL2 FABP1 SLC25A10 APOB TIMM23 YIF1A DTYMK UAP1 TNIP1 ATF6 PPP4C
PXMP2 CDC6 NDUFS6 CWF19L1 LYRM4 POLR1A CD58 ICAM3 ANGPTL8 TMED7 NFKBIA OIP5 SNRPD3 PAICS TBC1D16 DCPS CALU NUDCD3 DEXI PCID2 MSMO1 PCNA TMEM208 ZMIZ1 EIF2D
CLIC4 BDH1 TRAPPC3 NNT TFB1M FBF1 CDK4 ITGB3BP TSPAN6 KIF2C RWDD3 PITPNC1 DPM1 TOP2A TTC38 FAM20B EMP2 DAZAP1 PCM1 FABP5 SPC25 DROSHA ANXA7 RPP30 ATP7B
AZGP1 UBE3C ILK VIL1 CYP51A1 IDI1 VRK2 FAT1 INSIG2 NUP155 CDCA3 DNMT1 SERPINC1 EZH2 RNF43 CYB5R3 CXCL6 TFAM TMEM50A WEE1 IPO5 GMFB CCL20 WDR18 DUT
LOC124907782 RAD54L KIF11 VKORC1 DHFR GDPD5 ALDH1B1 SEH1L TCEAL4 SUV39H1 PACSIN3 FN3KRP EMG1 NHP2 NOL7 INHBE GGH KIFC1 RGN C1QA ASGR1 CAP1 A1CF PPIH HSD17B10
PARP2 GTPBP3 ARL2 ABCD3 PDZD8 TMED9 C4BPB FAH SNRPA1 IL32 APOC1 SUMO4 SPRY2 CAPZB CYB5B MINPP1 NT5DC2 TMED5 MRPL11 CARS2 RALA HNRNPA2B1 CKS1B MGMT PPID
NUP107 GBP1 FAM114A1 PBX3 APEH FBXO7 SLK PRPSAP1 ADSL TBC1D10C SERPINA7 ORM2 APRT MCM10 SELENOF ADAM10 DEK ARHGAP19 TCTN2 MRPL58 MAT1A YWHAE SNX11 IGLL1 CCNB1
SEC61A1 ZNF83 PUM3 COPZ1 LRRC40 GATAD2A RBM14-RBM4 EMC2 STK26 RTCB SERPINF1 PSPH PHF10 CSNK1G3 ST13 TF NME1 PSMF1 SPCS1 DSCC1 TSPAN4 NDUFA9 NPM3 SNX15 MRPS17
PYROXD1 SNRNP40 SF3A1 SAP30 HDAC3 BRD7 CADPS2 BRIX1 ANAPC10 GNG5 VOPP1 CDC42SE1 ACOX1 PJA2 CIAO2B FARP1 MRPS27 BUB1B CENPX ERH THYN1 MAD2L1 GSTO1 ZWILCH IDE
TOMM6 C1QB ETFA GPC3 H1-0 GTF2A2 CNIH1 PRDX4 ACTL6A RAB21 DHCR24 SPCS3 RTN3 TMEM123 TPM4 ZNF274 GALE MCTS1 ARPP19 NAE1 THOC7 ITGB2 FUBP3 BLM CAPZA1
GNAS CRLF1 LMAN1 VTA1 ZMAT5 DHX35 TCEAL9 KTN1 DDX46 NDUFB6 CCND3 ARB2A PMPCA CTPS2 TPGS2 NELFB LMNB1 SNRPC GIPC2 UCHL5 CDC73 PSME1 CNN3 SLC25A32 PGAP2
TSPAN13 MRPL39 GMPPA BORA SMARCD2 PIGN METRN PRPF19 SUCLG2 CLTC GTF2H4 DPYD CCDC6 HACD3 CPVL MRPS22 A2M MRPL46 GID8 PIEZO1 COPS7A MCM4 TIMP3 LOC124905557 GFPT1
TEDC2 RRM1 KDM1A POLR2G HNRNPC ANXA6 XPOT PRKAB2 LSM4 APOE MMS19 MREG VPS51 YIPF2 CNOT7 TCF12 ABL1 ZNF706 PSMA5 RAD21 STAT1 HMOX1 NCAPH USP39 HNRNPR
NUP133 USP14 CMAS CKLF-CMTM1 PHF21A PTGES3 SMARCE1 GLO1 PSMC6 SS18L2 PRCP CRTAP SDHC GNA12 SPAG4 RYK USO1 CHUK CBX5 EIF3L HSPA13 PEPD CTIF U2SURP DPH2
SLC2A10 PDIA3 SCD EIF4B IGFBP2 AP3S1 HEATR3 TOX3 LIN7C TBC1D5 PLS3 ZBTB38 DNAJC9 UBE2K SLC2A4RG HSPD1 MSH2 CENPT PIPOX SH3D19 NME4 MPHOSPH6 ASGR2 TLE2 FGB
NPTN DHX9 SKIC3 FOS AKR7A3 CARM1 POLR2H NUP93 WASF3 TNFAIP3 CD151 LPP MYCBP2 CIAPIN1 NDC1 RNF103-CHMP3 ACOX2 TBC1D22A ITGA4 ZNF747 TCP1 RTCA LINC02762 BCS1L LOC102724560
SRFBP1 RUSC1 MYDGF VASP DHX15 EXOC5 FUT1 SDC2 TAF15 ZFAND1 PFAS SRPRB TMED10 UBE2C BUB3 RFC4 PSMD3 APOM LOC124905743 ITIH3 TBC1D4 MAP2K1 CPNE1 TGIF2 CERS6
MLEC TSR3 TTC27 VPS26C NTHL1 TMEM209 GLUL GFOD1 NOLC1 LARS2 CDK2 SMARCA4 AMT MYH10 GCSH ESRP2 INTS3 TOMM22 TBC1D9B PDF SSR1 ST6GALNAC2 CTSA FOXO4 SDHD
MYL9 LYZ MTERF3 TESC CCS MRPS18A AMDHD2 EIF4ENIF1 HIBCH CPNE3 MYO10 PARN FANCE PCYT2 RARS1 HPX ASCC3 FKBP3 PARG LDHD ANP32A MTRR RMDN1 SMAD5 YARS1
TRIB1 IFNAR1 PLIN2 SEC24B DNPH1 ITGB5 CDV3 LPCAT1 PEG3 CCN2 TAF11 CCT5 SNX7 NUDT2 PTTG1 C4A STN1 PPP1R14D TCTN3 SERPINA10 DYNC1I2 MED28 RABEPK GLT8D1 CDH4
BFSP2 NAP1L4 CELF2 ARGLU1 HNRNPM NELFE SCCPDH CDH19 PDSS1 FRAT2 SLC25A40 WDR76 BMS1 GLI3 MSRA YES1 HNRNPD ATF5 HMMR XPNPEP1 SKP1 SAE1 JMJD6 POLA2 LYRM1
CRK PRPF31 CD38 CHIA GFUS TMEM14A TTK EIF4EBP1 PPA1 GYG2 PPP2R5A HACD2 NUP37 CENPM ACYP1 SERPIND1 RBBP4 KIF22 WDR70 BABAM1 ATAD2 SERPINA3 PLGRKT MRPL37 MRPL3
BZW1 PACSIN2 ELOVL2 BCKDK RLIM NUTF2 TWF2 PTPN12 SLAMF1 KIF18B COMMD3-BMI1 CD320 MED21 KANSL1 IARS2 HMGB2 HYAL2 SEC61B NMT1 ARFIP1 MCM5 HNRNPF TOMM40 CYB561 RNF5
TGDS CSNK1G2 CALR NUP62 EIF4H PRSS21 TIMM22 CHI3L2 APH1A RPAIN UCK2 PRC1 P2RX5 HPR RABGGTB ZBTB16 PPM1H U2AF2 SORD EIF4E PAGR1 KIF5B POLA1 SLC37A4 RFC3
PPIP5K2 HMGB1 SNRPD2 SQLE MPC1 UNG FZD1 IRS2 RASSF7 CREB3L2 OBI1 MORF4L1 HACL2 SDC3 SLC39A6 STAM CDC123 ACSS3 PPT1 RHEB LIMS2 QTRT1 CXCL8 PES1 RAB7A
MRPL48 SPINK1 GRB2 TPM1 NOL11 CALM3 PABPC3 PGAP3 MMP10 TRAF1 CUEDC2 GRB10 MRPS35 HSPA14 TMEM106C GMEB2 LRRC42 SREBF2 EXOC2 TUBG1 CDC23 C2CD5 LSM8 PSMD12 SLC39A1
AKR1A1 ABCG5 ECHDC2 MACROH2A2 EIF3A VDAC1 PPA2 RNASE4 RPS6KA3 PNPO LRRC59 TCEA2 PITPNB ZC3H7A ADH6 STAP2 RAB11A PSKH1 PTPRK PSMC3IP IL17RB TMEM45A UTP18 NDUFA7 HNRNPA0
BLVRA UBA6 DLGAP5 SNRNP25 WNT5A TENT4A AURKA RNPS1 SLC39A7 UNC50 EHBP1 RAB26 EDC4 UROS PDHB YAP1 KIF15 TYROBP AP3B1

Gene list: CRCGN013_HEPG2_24H:K01
o-phenylenediamine.2hcl 40.8 um perturbation at 24 h in HEPG2 (Carcinogenome)
